Pralsetinib_HepG2/C3A
Homo sapiens, Harmonizome dataset Tahoe Therapeutics Tahoe 100M Perturbation Atlas

Pralsetinib perturbation in HepG2/C3A cell line (Tahoe Therapeutics)

Set type: drug perturbation
Association: gene-drug perturbation associations by differential expression of gene following drug perturbation
Measurement: gene expression by RNA-seq

Increased expression (100):
DSPP AKAP12 HSP90AB1 ENO1 FAM107B PDLIM5 SAMD4A TF HSP90B1 ASPH PLOD2 EEF1A1 DST CRIM1 HIVEP2 EXT1 AHSG INTS6 ARIH1 HSPA5 EEF2 HSPD1 SVIL CANX SPTBN1
LOC112694756 EIF3A MYH9 DSTN PAWR MBNL2 MACF1 CTNNA1 KYNU LPP DLC1 HSP90AA1 GBE1 NFE2L2 ATXN1 RPLP0 MBNL1 ERRFI1 SRGAP1 LDHA FOXP1 IGF2BP2 TRIO PTMA NEDD9
LMO7 UBC GAREM1 TBC1D8 SLC20A2 ABTB2 PABPC1 NPM1 FERMT2 SERPINA3 VEGFA MYO1E MYO6 RACK1 GOLGA4 CLIC4 DIAPH1 ARID5B PLCB1 PALLD SIK3 RPL3 RPS27A AGAP1 VCL
ZSWIM6 P4HA1 NSUN6 MKLN1 SMURF2 PTPRK SERTAD2 KLF6 LAMC1 DCBLD2 PCBP2 GDI2 LIMS1 MCU ANKRD1 NEDD4L CP RAD51B RSL1D1 MYO5B KIF1B RAPGEF6 AFF1 ASAP1 RERE

Decreased expression (100):
IGF2, APOB, MT2A, SERPINE1, APOA2, ELL2, SERPINA1, TIMP1, GPC3, FNDC3B, ACSL4, MAML2, VPS54, ZMYND8, IGFBP1, EML4, SLC6A14, NKD1, OSMR, LRMDA, NPAS2, A2M, TPT1, CRLS1, GPAM,
TM4SF1, EGR1, PTPN12, TMEM51, GPC6, KDM7A, MAP4K4, C3, MALT1, ROCK2, PLAC8, RBM39, RPLP2, ATP10A, RPL35A, NCOA7, FAM135A, ICAM1, PTBP3, FTL, ABCA1, CDK19, MDM2, MAPK14, MBNL3,
RRBP1, HIF1A, RNF19A, MTUS1, PDGFB, TGFBI, ACSS3, IER3, DHRS2, LPGAT1, SNTB1, RTN4, EPAS1, MSI2, ARID3A, LRRTM4, CAMK2N1, SLC7A2, TLK1, ABTB3, PELI1, SOX5, UBE2D2, JMJD1C, IFI6,
HLF, ARHGEF12, TM9SF3, HNRNPLL, TFPI, CFB, ISG15, PRAG1, RPL36, B4GALT5, PTPRF, HS2ST1, CHST15, NPR2, CD2AP, MAP3K2, GNAS, FN1, IFITM1, TNFSF14, RBM25, MRTFA, IGF2R, PHYHIPL, RPL38
